Organism: Homo sapiens
Source: Enrichr library Sciplex Drug Perturbation Signatures 2025
Set type: genes differentially expressed after treatment with a drug or compound
Resource: https://jaspar.elixir.no/

Up-regulated or higher (500):
ABCC1, ABCC3, ABCC4, ABHD3, ABI2, ABL2, ABLIM1, ACADVL, ACTN1, ACTN4, ADAM9, ADD1, ADD3, ADGRG1, ADGRG6, ADGRL1, ADGRV1, AFF1, AFF4, AGFG1, AKAP6, AKIRIN1, AKR1B1, AKR1C1, AKT3,
ANK3, ANKRD11, ANXA4, ANXA5, AOPEP, AP1S3, APOO, APP, APTX, ARHGAP12, ARHGAP18, ARHGAP5, ARHGEF28, ARID5B, ARL4C, ASXL1, ATP1B1, ATP2B1, ATP8B1, ATRX, ATXN10, B4GALT1, B4GALT5, BAIAP2L1, BCAR3,
BCAS1, BCL6, BICC1, BLVRB, BMPR1B, BORCS5, BRWD3, BTBD2, C3, CACNA1D, CADM1, CALD1, CAMK1D, CANX, CAVIN1, CBL, CCNYL1, CD151, CD44, CDK6, CDK8, CDKAL1, CEACAM6, CEMIP2, CFDP1,
CHGB, CHKA, CLDN2, CLIP2, CLMN, CLSTN1, CMIP, COL28A1, COL4A5, COL5A2, CP, CPEB4, CREB3L2, CRIM1, CRK, CSAD, CSNK1G1, CSNK2A2, CSTPP1, CTBP2, CTNND1, CTSB, CTSD, CUEDC1, CUX1,
CXXC1, CYP24A1, CYTH3, DAPK1, DCAF10, DCBLD1, DCBLD2, DCP1A, DENND1A, DFFA, DGKD, DLC1, DNAH14, DNAJC22, DNM1L, DNM3, DOCK4, DOCK5, DSPP, DUSP16, DUSP4, DUSP5, ECE1, EEF1A1, EEF1A2,
EEF2, EGFR, EGR1, EIF3M, EIF4G3, ELL2, ENSA, EPCAM, EPHB2, EPS8, ERC2, EREG, F2R, FAM107B, FAT1, FBLIM1, FBN2, FGD6, FGF13, FHIT, FKRP, FLNA, FMN1, FMNL2, FN1,
FNDC3B, FOCAD, FOSL1, FOXK2, FOXP1, FRMD5, G3BP1, GALNT18, GCNT3, GDA, GDE1, GFPT1, GINM1, GLI2, GLS2, GNAI1, GOPC, GPCPD1, GPRC5A, GRAMD1A, GRAMD1B, GRIN2D, GSE1, GUCY1A2, H6PD,
HDLBP, HELZ, HEXB, HEXIM1, HIBADH, HIF1A, HKDC1, HOMER2, HOOK2, HOOK3, HSP90B1, IER3, IGF1R, IGF2BP2, IGF2BP3, IGF2R, IGFBP4, IL18, INPP4B, INVS, IP6K2, IPO9, IRF2BP2, ITCH, ITGA2,
ITGA3, ITGAV, ITGB1, ITGB4, ITM2C, ITPRID2, KCNJ14, KDM5B, KHDRBS1, KIF3C, KLF7, KLHL29, KLHL5, KRT18, KRT19, KRT8, LAMA5, LAMB1, LAMP1, LARP4, LCOR, LGR4, LGSN, LHFPL2, LIMCH1,
LIPH, LITAF, LOC102724023, LPIN2, LPP, LRRC49, LTBP3, LUC7L3, MACROD2, MAGI2, MAML2, MAML3, MAP1B, MAP3K21, MAP3K8, MAP7, MAPK6, MBNL1, MEGF8, MEIS2, MELTF, METAP2, MFGE8, MKLN1, MKNK2,
MLEC, MLXIP, MMD, MNAT1, MPG, MPRIP, MRC2, MRTFA, MSN, MTUS1, MUC5B, MYH9, NCMAP, NCOA3, NCOA7, NCOR2, NEDD9, NEMF, NFIA, NHS, NINL, NOP53, NPAS2, NPLOC4, NPTXR,
NR2C1, NR4A1, NRAS, NTN4, NXN, OGA, OLFM2, ORAI2, OSBPL10, OSBPL8, OSMR, PABPC1, PALLD, PAPPA, PAPSS2, PARD3, PATJ, PBX1, PCBP2, PCDH9, PCED1B, PCM1, PCNX2, PCSK1N, PCSK5,
PDE1C, PDE3A, PDE4B, PDE4D, PDIA4, PDK4, PDLIM5, PDS5A, PDXK, PDZD8, PHACTR2, PHLDB2, PICALM, PILRA, PLA2G4A, PLA2R1, PLAUR, PLCB4, PLD5, PLEKHA8, PLEKHH2, PLIN3, PLOD2, PMEPA1, PON2,
PON3, PPP1CB, PPP2R2A, PRAG1, PRICKLE2, PRKCA, PRKN, PRRC2C, PRSS23, PRSS3, PSMD1, PTBP3, PTEN, PTGR1, PTGS2, PTPN12, PTPRF, PTPRJ, PTPRS, PUM1, RAB3B, RABGAP1, RACK1, RAI14, RAP1GAP2,
RARRES1, RASEF, RASSF3, RBM20, RDX, REEP3, RELB, RHOBTB1, RHOF, RHOQ, RHPN2, RNF145, RNF213, RNF24, RNF43, ROBO1, RPL18, RPL18A, RPL28, RPL37, RPL6, RPL8, RPS17, RPS2, RPS20,
RPS3, RPS6, RSPO3, RTN4, RTN4RL2, SAMD11, SAMD12, SAMD4A, SATB2, SCAMP1, SCARB1, SCD, SCD5, SDK2, SEL1L, SEMA3A, SEPTIN6, SERPINB1, SERPINE1, SFMBT2, SFTPA2, SFXN1, SH3RF1, SIRT1, SKIL,
SLC16A3, SLC20A2, SLC23A1, SLC2A13, SLC38A1, SLC38A2, SLC39A14, SLIT3, SMAD2, SMAD3, SMAD5, SMOX, SNAP25, SND1, SNX14, SOCS6, SOX4, SPATS2, SPPL3, SRGAP1, SRRM2, SRSF11, SSH1, SSR1, SSRP1,
ST3GAL1, ST6GALNAC3, STRA6, STRN3, STXBP4, SUSD1, TANC2, TAX1BP1, TBC1D8, TCF7L2, TCIM, TCP11L2, TEAD1, TESC, TFPI2, TGFB2, TGFBI, TGIF1, TGM2, TGOLN2, THOC2, TIMP2, TLE1, TLE4, TM4SF20,
TMBIM6, TNFAIP1, TNFSF15, TNS3, TNS4, TPD52L1, TPM4, TRAM1, TRIM2, TRIM27, TRIO, TRIP4, TSPAN14, TTBK2, TTC1, TUBA1A, TUBGCP2, UBASH3B, UBE2D3, UBE2E1, UBE3C, UNC13A, UNC5D, UTRN, VCAN,
VCL, VEZT, VMP1, VOPP1, VPS13C, WAC, WDR73, WNT7B, WWC1, WWTR1, XBP1, XIAP, YIPF4, ZBTB7A, ZC3H14, ZFAND4, ZFP36L1, ZFR, ZMIZ1, ZMYM2, ZMYND8, ZNF217, ZNF331, ZNF608, ZNF609

Down-regulated or lower (500):
ETNK1 ATAD2 MLPH NOSTRIN NCAPD2 ADCY9 LOC112694756 N4BP2L2 VPS53 FAF1 HUWE1 TACC2 ASPM LONP2 NFATC3 ATM CDHR3 CPLX2 UBL4A LPAR1 LIMD1 BRI3BP RIC8B AHCYL2 PCNX4
ZNF124 UNC13B PLEC GLIS3 NT5C2 ARID1B ZKSCAN1 CDC42SE2 RPN2 ERBIN SMG6 PTMS MED13L GOLPH3L CACNA2D1 PER2 TRAPPC9 PPP2R3C PECR SMC4 GPX2 CEP170 ACACA GCLC STIM1
PHGDH PLEKHA5 CLASP1 GPR107 SCARA5 INTS7 ATXN1 SVIL RAB11FIP3 OPHN1 LARP1 RDH10 TP53I3 NAP1L4 DNAJC5 AQR TGFBR2 ZNF280D BMPR1A IMMP2L TFPI NRP1 NFAT5 BSG SEPTIN10
RDH11 SF3B3 EFNA5 LARGE1 SLC3A2 IARS1 LRIF1 KDM3B RALY DIAPH1 EDN1 ASAP1 PRR11 PDE8A HNRNPU EHMT1 EIF2AK2 SPIDR PLEKHA6 GMDS SPPL2A FANCA FTH1 SEMA3C VIM
POLG2 EIF2S1 SNX17 RPRD2 SRRM1 GALNT11 KRT81 GNAQ PTPRK TFDP2 TMEM65 UVRAG S100A4 PBX3 TOP2A GAPDH SH3PXD2A PDE10A FBXO17 FANCI CNOT2 COG5 CCND3 EFR3A EXT1
RNF115 PTGES3 SLC1A5 TPI1 METTL16 CAPNS1 CDC27 RAB10 UGDH LMNA MYO10 EXOC4 MACROD1 ITFG1 ZZEF1 FTL CPNE8 DLG1 SETBP1 R3HDM1 RABGAP1L PFN1 PEAK1 ARHGAP1 MTCL2
NUP98 PARN ATP11B USP47 PARD3B SOS2 PLCE1 PHF21A GBE1 TUFM PTGES2 PKM AKAP13 ATP11A LSM14A FRMD4A EXOC6 SIK3 ALDH1A1 TTC19 SBF2 NEO1 ZNF644 CA12 FRMD3
REV3L SFXN5 TBC1D5 CNOT4 CFLAR ARB2A AK1 RPS11 SGCD S100A10 NBAS SMC6 SLC16A5 SAE1 TASP1 RABEP1 CREBBP ST3GAL3 HDAC4 ABCC2 ATE1 DEAF1 RPH3AL MYO9A CNKSR3
FOXK1 ACBD5 NUCKS1 PDE7B DMXL2 FBXL17 CNTNAP3B WDR20 SHANK2 CAMK2N1 PREPL NR6A1 RALGAPA1 CLPTM1 RAD51B NUP160 CPLANE1 TM4SF1 SSH2 VPS13B NCOR1 TXN2 MLLT10 AFTPH ATP2A2
ITGA6 SIPA1L3 ZNF148 C2CD3 SLC25A21 SQSTM1 ANKIB1 KANSL1 AGO3 SEC23IP TFCP2 HECW1 ASH1L MSH3 GALM TP53 TADA2A SGMS1 PRPF3 POLA2 ADAM10 VSIG10 HSPA9 EHBP1 ECPAS
HNRNPR COX8A HGD STAT3 PARP4 MKI67 SHLD2 POC1B DIAPH2 NETO2 UBA2 RICTOR NCOA2 LARS2 LPCAT3 POLK NIPBL DNAAF9 PRPF8 FARSA TNFRSF10B NME1 NBPF15 MUC5AC CLU
PKN2 PTMA RBFOX3 ZCCHC7 THADA ACSL3 KIF13A MGST1 EZH1 KMT2A PIBF1 TOP6BL MEGF9 TCF12 GPATCH8 UXT NR3C1 DTNB IGFBP3 SPATS2L DNAJC7 UBE2Z EVL CMTM4 CELF1
TMSB10 NRCAM KYNU R3HDM2 CTSL CHD9 MYO1E CNTNAP3 EEF1D WWOX ZNF251 ARL15 CST3 MYO5C ETFA SRPK1 ENOSF1 AKR1C3 RNASE3 HACD2 CENPF CDC42BPA STK24 LRMDA ABTB3
JPT1 RPS6KA3 POLR1A RPLP1 PRKD2 MYADM FCHSD2 CSPP1 CLIP1 LRRC23 TACC1 CDK13 CLASP2 CDR2 POGZ TKT EIF3B SPIRE1 RNF19A STAM2 KIAA1958 ACLY MAP4K3 CYP4F3 RFX7
PTPRG PRPF40A ARID4B TTC28 ITGB5 AUTS2 ADGRL2 SRBD1 CENPP GPHN NVL CCNY ARHGDIA SDC1 TMTC2 DSTN RILPL1 GALNT15 LDLRAD3 ADAM17 FAM222B SLC45A4 ELMO1 ALCAM TUBB4B
GON4L RIOK3 SEC31A WDR82 ATG7 S100A6 PITPNC1 TCF25 ZRANB3 PUM2 SPTBN1 ARHGAP26 ZBTB20 CSGALNACT1 ASXL2 FUS ATOSA WDR44 BRAF ELF2 BAZ2B CARNMT1 ALDH3A1 HSP90AA1 KIF4A
TMCC1 TAPBP KIAA0319L PTPRA GCLM CERS6 LLGL2 ATP9B EIF2B3 TSC22D1 PPP1R12A PPP4R3B RFX3 THSD4 TNPO1 PRKDC LGALS12 NQO1 RAD9A CPEB2 VPS72 ACAP2 CCAR1 CYRIB TMEM156
DST EZR ST6GAL2 USP34 ARFGEF2 CD109 CNTN1 PA2G4 ICE2 ZC3H7B LDHB HERC4 GEN1 MTDH RUSC2 GLG1 AVL9 SERPINA2 AGR2 EFTUD2 DHDDS TASOR2 RNGTT CCDC88A IGSF11
TRIM28 SENP6 HECTD4 NSMCE2 GRB2 SNRPA ATP1B3 PRPF6 TALDO1 IQGAP1 CSDE1 ALDH3B1 STX8 PUM3 HNRNPUL1 HSP90AB1 FAM193A ELP3 BCAS3 EPB41L1 PHC3 BIRC6 GULP1 EIF5AL1 ABTB2
KRT7 TXNRD1 DNM2 FAF2 AKR1B10 AP2B1 PCDHB16 SEPTIN9 PHACTR4 BRD10 LDLR ARHGAP24 ASCC3 TUBA1B SLC39A11 ARHGAP35 CAMKMT C5 RBL1 PRC1 CAMK2D SLC7A11 FLNB IBTK PROC

Gene set: A549 MOCETINOSTAT 1ΜM 72H
